Crebbp cpb heterozygous mice mouse GSE30880 sample 355
Mus musculus, Enrichr library Gene Perturbations from GEO

Study: GSE30880
Set type: genes differentially expressed after knockdown, knockout, mutation or overexpression of the named gene
Resource: http://www.ncbi.nlm.nih.gov/geo/

Up-regulated or higher (285):
2210016L21Rik, 2610005L07Rik, 2900097C17RIK, Abcc5, Acat1, Actb, AF357355, AI503316, Akr1a1, Aldoa, Ankrd46, App, Arfgap2, Arhgef25, Arl2bp, Arl6ip1, Asns, Atl1, Atp11b, Atp1a2, Atp5f1a, Atp5f1c, Atp5mj, Atp5pf, Atp6ap1,
Atp6ap2, Atp6v0a1, Atp6v0c, Atp6v1f, Atraid, Aup1, B2m, Babam1, Bsg, C2cd5, Calb1, Calr, Camk2a, Canx, Cct2, Cct6a, Cct8, Cdipt, Chchd2, Chgb, Chst1, Clcn4, Cldn25, Clk1, Clk4,
Cltc, Cnbp, Cope, Copg1, Cops7a, Cox5b, Cox6c, Coxfa4, Cpne6, Cpt1c, Crebbp, Cse1l, Csnk1a1, Ctnnb1, Cttnbp2, Cx3cl1, Dctn5, Ddb1, Ddx1, Ddx17, Ddx39b, Ddx5, Ddx6, Dennd10, Dhx36,
Dnm1, Dpysl2, Dynll1, Dynlrb1, Dzank1, Eef1a1, Eef1a2, Eif4a1, Elp2, Emc10, Emc4, Eno1, Eno1b, Enpp2, Enpp5, Epha4, Epha7, Fam177a, Fdft1, Firre, Fubp1, Gaa, Gabra1, Gabrg2, Gdi1,
Ggps1, Glo1, Glud1, Glyr1, Gm10481, Gm10653, Gm12070, Gm14305, Gm14326, Gm14430, Gm2026, Gm4724, Gm5523, Gm6710, Gm6981, Gnb1, Got1, Gpi1, Gprasp2, Grm7, Gstp1, H3f3b, Hba-a1, Hbb-b1, Hbb-bt,
Hdac3, Hexb, Higd2a, Hmgcr, Hmgcs1, Hnrnph2, Hnrnpl, Hnrnpu, Hprt1, Hsp90aa1, Hsp90ab1, Hspa5, Idh3b, Ifngr2, Igf2, Impact, Ipo4, Itm2b, Kifap3, Lcn2, Ldha, Lratd1, Luc7l2, Ly6a, Ly6e,
Map1b, Mat2a, Matr3, Mau2, Mdh2, Meg3, Mif, Mir684-1, Mlc1, Mpi, Msmo1, Psap, Myl12b, Nap1l5, Ncdn, Ndufc2, Ndufs3, Ndufs4, Ndufs8, Necap1, Nedd8, Nell2, Neto1, Nipsnap2, Nisch,
Nme1, Nop10, Ogt, Pcdhb7, Pcnp, Pcsk1n, Pfkl, Pfkm, Pgk1, Phpt1, Pld3, Pltp, Pomp, Ppdpf, Ppia, Ppp2r1a, Ppt1, Preb, Prkar1a, Prpf19, Prps1, Psma1, Psmb3, Psmb4, Psmb6,
Ptgds, RAB1, Rab14, Rab1b, Rab6a, Rasd1, Rbm3, Rbm39, Rbm5, Rian, Rnasek, Rnf10, Rnf112, Rnf14, Rnf187, Rny3, Rpl18a, Rplp0, Rplp1, Rps2, Rragb, Rsrc2, Rsrp1, Sar1b, Sars1,
Sdha, Sec23b, Selenot, Selenow, Serinc1, Serinc3, Sf3b1, Sgcb, Slc17a6, Slc17a7, Slc25a12, Slc25a5, Slc2a1, Slc37a3, Slc4a4, Snca, Snhg11, Snrpd3, Snrpn, Sorl1, Sparc, Spop, Sptan1, Srpra, Srrm2,
Srsf7, Sub1, Syngr3, Tfrc, Tmbim6, Tmed4, Tmed7, Tmem130, Tmem223, Tmem267, Tmem50a, Tmx2, Tmx4, Tppp, Tra2b, Tspan13, Tspyl1, Ttr, Tuba1a, Tuba1b, Uba1, Uba5, Ubl5, Usp22, Usp33,
Vps28, Vps41, Vtn, Wdr13, Wsb1, Xist, Zfp1003, Zfp146, Zfp445, Zfp937

Down-regulated or lower (315):
Grp, 9330132A10Rik, Abi1, Actr2, Adgrb2, Agap2, Akap11, Akt3, Aldh1a1, Amph, Ank3, Ano3, Anp32a, Ap1s1, Ap2b1, Aplp1, Arf1, Arf3, Arhgap21, Arhgap32, Arhgap35, Arhgap5, Arhgef9, Arl8b, Arpp19,
Atp1b1, Atp2b4, Atp5f1b, Atp6-ps, Atp8a1, Atxn10, AY036118, Bhlhe41, Ca2, Cadm1, Cadm3, Cadps, Calm3, Camk2n1, Camkk1, Camkv, Capza2, Ccnd2, Cd47, Cd81, Cdc42, Cds1, Cds2, Cfl1, Chn1,
Ckb, Ckmt1, Clu, Clvs2, Cmtm5, Cnih2, Coro2b, Cox7a2, Cpe, Cplx1, Crim1, Csrp1, Cst3, Ctxn1, Cyfip2, Cygb, Cyria, Dazap2, Dcn, Ddah1, Dgkb, Dlg2, Dpp8, Edil3, Efhd2,
Efr3a, Eif4g1, Elmod1, Elovl5, Enah, Epas1, Hlf, Erbin, Etv1, Fads1, Fads2, Fbxl16, Fbxw11, Fgf13, Frrs1l, Fth1, Gabra2, Gap43, Gfap, Git1, Gja1, Glul, Gm6682, Gpd1, Gpm6b, Gprc5b,
Grin2a, Grm3, Gsk3b, Gstm1, H2ac22, H2ac7, H3c10, H3c11, H3c13, H3c2, H3c3, H3c6, Hcn1, Hipk2, Hivep2, Hpcal4, Htra1, Id2, Igfbp4, Il33, Ina, Kcnip2, Kcnq3, Khdrbs3, Kif1b,
Kif5b, Kif5c, Klhdc2, Klhdc3, Klhl2, Kras, Lamp5, Lap3, Large1, Lmo3, Lrrn1, Luzp2, Lynx1, Fez1, Malat1, Map2, Map2k4, Marcks, Marf1, Mbnl2, Mela, Micu3, Mir703, Pfn2, mt-Co2,
Mt2, Mt3, Mag, Nap1l1, Ncam2, Ncs1, Ndrg1, Ndrg2, Ndufs2, Necab1, Nefl, Negr1, Neo1, Nfib, Cnp, Nptn, Nr1d1, Nr3c2, Nrgn, Nrip3, Nrn1, Nrsn1, Nsf, Nsg1, Nt5dc3,
Ntm, Parm1, Pcbp2, Pdcd4, Pdk2, Pea15a, Penk, Pex5l, Pgm2l1, Phactr1, Phlpp1, Phyhip, Pik3r1, Pip4k2a, Pip5k1c, Pkp4, Pla2g7, Plekhb1, Plp1, Plppr5, Pnma8b, Ppp1r9b, Ppp2r5a, Ppp3r1, Ppp4r4,
Ppp5c, Prdx6, Mbp, Prkcb, Prkce, Prkcz, Prxl2a, Psd, Psd3, Ptk2b, Ptms, Ptn, Ptprj, Ptprs, Ptprz1, Qdpr, Rab2a, Rab6b, Rab8b, Rapgef2, Rasgef1a, Rbfox3, Rhoa, Rn28s1, Rn7sk,
Rock2, Rpl21, Rpl37, Rpl38, Rpl4, Rpl9, Rps6, Rraga, Rtn3, Rtn4rl1, S100a10, S1pr1, Scarna17, Scd1, Scd2, Scg3, Scg5, Scn8a, Septin3, Septin7, Serp1, Serpina3n, Serpini1, Sez6, Sh3gl2,
Shank1, Sirpa, Gda, Slc25a22, Slc38a2, Slc44a1, Slc6a1, Slc7a8, Slc9a6, Smap2, Smim48, Sms, Sncb, Snord115, Snord116, Spred2, Sptbn1, Add1, Srgap3, Ssbp3, Sst, St3gal5, Stac2, Stim2, Stmn1,
Stmn2, Stox2, Stx1b, Sulf2, Sv2b, Syn1, Syt1, Tagln3, Taok1, Tceal3, Thy1, Timp2, Timp3, Tmeff1, Tmsb4x, Tnfrsf21, Trf, Trim37, Trpc6, Tspan2, Tspan3, Tspan5, Tspan7, Ttc3, Tuba1c,
Tubb3, Ube2ql1, Ucp2, Usp31, Ust, Vdac2, Vsnl1, Vxn, Wfs1, Ywhab, Ywhag, Ywhah, Ywhaz, Zdhhc2
